BC-62-RZ55_10uM
Homo sapiens, Harmonizome dataset NIBR DRUG-seq U2OS MoA Box Gene Expression Profiles

Dose=10uM, Flavopereirine, 5-HT Reuptake Inhibitors;Acetylcholinesterase Inhibitors;DNA-Intercalating Drugs targeting ACHE, SLC6A4 (Novartis, 65171)

Link: https://pubchem.ncbi.nlm.nih.gov/compound/65171
Set type: drug perturbation
Association: gene-drug perturbation associations by differential expression of gene following drug perturbation
Measurement: gene expression by RNA-seq

Increased expression (822):
HSPA1A, SQSTM1, UBC, CLU, ATP6V0B, HSPA6, FTL, SERPINB2, BLVRB, PSMB7, PSMB5, PRR9, CRYAB, GABARAPL1, TUBA4A, PSMC4, SFTPA2, ZFAND2A, NDRG1, MAP1LC3B2, SOD1, HSP90AB1, PRDX1, MSRB1, UBB,
WIPI2, MAFG, CALY, ADRM1, MAFF, GRN, PPP1R15A, UNKL, GPNMB, IER3, GPX3, SELENOK, CD44, SRGN, CLTB, PSMB4, CARD19, PLEKHB2, HSPB8, CYP4F3, TIMP1, KRT34, MLLT11, NSFL1C, HSPA1B,
GADD45A, TMBIM6, EPHA2, MTCH1, ESM1, ATP6V0E1, BCAP31, CTSD, DEF8, ARF1, GAPDH, ACO2, TRIM54, GRB2, PISD, CCL3, WBP2, HLA-C, RRP12, OSER1, PLAUR, LRP10, ABHD4, MXD4, AADAC,
TNFSF9, SERINC3, PHLDA2, ZNHIT1, PSMB3, MAP1LC3B, CYB5R1, SPINK1, ITGA5, UPP1, PSMC5, DERL1, SAMD4B, DDA1, SRRT, RNF181, POLR2C, MED10, VCP, MAX, GPRC5A, DUSP12, PSMB2, ANKRD39, WDR74,
PSMD2, DCDC2C, HLA-B, SPANXB1, DYNLL2, PGF, PPP1R18, FXYD5, UBA52, CLPTM1, EMC3, FLYWCH1, RHOF, PDRG1, PITHD1, CDPF1, CD40, HMOX1, PLK3, MMP3, OSBP2, GHITM, CD59, RGS3, AP5Z1,
PELO, TTC1, PDLIM4, SPATS2, UBALD2, TSPAN9, NEDD4L, MAP2K3, PHF1, FAM241B, NRIP3, NXF1, BAG3, PSMB6, MEAK7, NPLOC4, TMEM115, CTSB, NAT8, GAST, SLC3A2, GNGT1, AHSA1, COX6B1, GDF15,
SPSB1, RNF114, CCN2, ZNF703, TM4SF1, TOM1, TMEM59, RND3, HBP1, CHPF2, MYDGF, AAK1, FAM219A, CPA4, YRDC, HLA-E, GNA12, PI4K2A, SMTN, ABTB1, SPNS1, CYLD, MARK4, TUBB2A, OSGIN1,
HRNR, ABL2, DGKI, SLC38A1, ARL8A, CIB1, IDH3B, PSMD3, RNASEK, PSMD11, MED15, CDC37, SSR3, SEC61A1, TNFAIP1, BRD2, TMBIM1, MKNK2, AEN, IP6K2, PLEKHM1, JOSD1, HSPA8, TSC22D4, HSP90AA1,
BAG6, KATNB1, CEBPB, RAB7A, VTA1, RELA, METAP2, FLNA, UBFD1, SMURF1, COX6A1, ATF3, UQCC1, CXCL3, CRISPLD2, JMJD6, SUPT6H, DVL3, PSMD13, BRF2, TSSC4, DUSP14, TPSG1, CENPT, SMAGP,
TAC4, TNFRSF10B, BAZ2A, HTATIP2, FLNC, LOC112694756, BCL2L1, POMP, TMEM167B, RHBDD3, DYNC1I1, HLA-A, GSTP1, DDIT3, KLF6, SLC66A1, APOE, ZMAT3, ATP6V0D2, PRDX5, WDR45, CTSL, PI4KB, PPY, ZDHHC18,
TACC1, SPRR2E, TNIP1, FOSL1, ALKBH6, CXXC1, ETNK2, IL15RA, PSMD8, UNC45A, KIAA1217, ZCCHC17, HBA2, CCDC32, NIPAL3, SAV1, MON1A, PTPN1, RELT, STX1A, OSBPL2, SESN2, STX4, DLGAP4, YKT6,
SERP1, PLOD3, OAZ2, COX19, SDHAF2, LY6K, PTTG1IP, SEZ6L2, BYSL, SLC9A1, TAX1BP1, PSMC3, MAF1, TESK1, TMEM101, CLIP3, ATP6V1H, OTUD5, ZFAND5, LRRC8A, CXCL8, TRAPPC3, APLP2, UFD1, LURAP1L,
NT5C2, GTF3C5, PCYT1A, STK40, BCAN, LTBR, IL1A, TANGO2, EIF3G, FTH1, MFGE8, RPP21, ADM, ULBP2, PHC2, KIF21A, AP2B1, ZNF791, SMPD1, PSMD4, SMPD3, SLC25A6, CHST8, RBM48, ZFAND3,
JUN, TMEM171, RAB35, YPEL5, HELZ, SH3BP5L, YPEL2, SAP30BP, OCIAD2, MSX1, MRNIP, COPE, DPCD, ATP6V1E1, PIM3, NDEL1, LETM2, PLEKHO2, CYP4F11, NSMF, UFM1, ITGB5, ATG13, LUC7L, LRRC41,
BSDC1, RAB5C, NQO2, SRXN1, RTN4, KLF2, RPL37, SDCBP, HSF1, MAP2K1, SLC12A4, ACIN1, CSF2, PRMT2, MRPL45, ZMAT5, CSNK2B, PTPRN, AIFM2, SCG5, COMMD5, PITRM1, TMEM208, NOP53, SCPEP1,
VAT1, STMP1, ARID5A, TAF13, NAV3, FBXO32, ABHD2, DACT3, TNPO1, ELAC2, ZFP36L1, CAMK2G, QSOX1, P4HA2, CD99, TFIP11, PSMC2, RRP9, UBE2R2, MTMR14, CDIPT, ABAT, LSM10, MAFK, GCNA,
EIF1, TUBA1C, UBAP1, DEDD2, MCL1, FUS, SPATA2, CCL26, ITPKC, TLR6, GLRX, RASA4, PYY, CYB5R3, CRTC2, RNF10, DDRGK1, SPANXA2, DPF2, SLC6A6, POFUT2, PSMD1, KLHL21, SYP, PWWP2B,
AAR2, GSR, IP6K1, NOSIP, TPRG1L, TTC9B, RBM19, ZNF581, SH3BGRL3, ATP1A4, TBC1D20, PLIN3, CREBRF, ORMDL3, PCSK1N, USP11, ARRDC4, MICA, NFAT5, KIFC3, PMAIP1, PAX5, NSDHL, SNX21, DLGAP3,
TXNL4B, CCL2, ATP9A, GNG12, BLCAP, OAF, HDAC9, MAPRE3, AP4B1, CSRNP1, ANTXR2, RBM11, TOX4, LAMB3, B3GNT5, SLC2A3, BCL11B, EAF1, AMPD2, RNF25, TSPYL2, DDX27, MYCT1, IL11, PLEKHF1,
KCMF1, TMEM217, IL18, STARD7, ZKSCAN1, DUSP5, PROX1, MICU1, PPT2, NAPSA, TRMT112, ZNF114, MYH14, DRC10, CCDC174, EGLN2, MAPK8, RAB5IF, PEA15, ADAMTS6, USP35, KISS1, ARL9, CPEB4, ERCC1,
LRRFIP1, MXD1, SDF2, TRNP1, LAMTOR5, PSME4, LAMP1, MYL6B, FOXK1, SHKBP1, SNW1, AZIN2, IKZF5, STX6, SZRD1, STARD3, CHMP1A, AVPI1, SYNE4, SBNO2, GPRC5C, PLOD1, STMN4, DMAC2, CALCOCO1,
RPS15, TLE3, BID, FAM32A, P3H1, WDR45B, HIPK1, GNGT2, SURF4, PPP3CA, TCAF2, SF1, SLC25A38, EPDR1, EPAS1, RNMT, RPL37A, MAP2K7, SDE2, NECAB3, CLIP1, STX5, ULK1, IGF2R, RCN3,
DAGLB, HGS, HKDC1, TXNRD1, DNAJC8, NPC2, RIOK3, ZBTB20, SPHK1, NDUFC2, SIRT7, KIAA1191, NMT1, PRDM1, NCF2, C1orf226, INO80B, HMBOX1, SETD5, STAM, YIPF3, NFE2L1, TIMP2, B4GALNT1, PRCC,
SYS1, DNAL1, TPST1, TMEM184C, UBTD1, C3orf52, MOB2, LMTK2, LTBP3, KITLG, STX3, PPP6R1, ZC3H12A, TMEM200A, GTF3C1, SPSB3, KIF3C, SPANXA1, CSNK1D, DOHH, SCYL1, ACTR1A, RUNDC1, TNFAIP8L2-SCNM1, CDKL5,
SH3TC2, HECA, PPARA, TVP23C-CDRT4, SRPRB, XAGE1A, DNAJA1, CALB2, KPNA6, DPH3, DUSP3, RPS19, MRPS15, CACNA2D4, ATP6V1D, TINAGL1, SPATC1L, SEC24C, PADI4, IGHMBP2, CLK3, GCNT2, GATAD2A, MEF2D, HADHA,
AP3S2, WDR1, MMACHC, PINK1, CELF1, TAB2, MMP9, MYLIP, COMMD9, PHF5A, CHKA, CDR2L, ERCC3, PSMA5, RDH13, RIPOR1, GTF3C4, PCID2, METTL22, PTPN23, ELOF1, NCSTN, RTN4RL2, TENT5C, ABHD3,
COL6A2, ADIPOR2, SEM1, PES1, UBR3, COPS2, WASF2, RHOC, STK17A, TNFRSF12A, FOXC1, AEBP1, TNFRSF1A, TBC1D15, ROM1, PPP6C, TMEM161A, ANKRD23, ZFYVE1, PCNX3, MAD1L1, CASP4, LAMC1, SUPT4H1, COXFA4,
SNX29, HSPA1L, ZNF787, THOC5, KCNAB2, ECD, BCL10, BCL2L2-PABPN1, PLA2G15, ANKRD42, AKR1C3, RPL38, CUEDC2, SREK1IP1, IFI27L2, UBE2A, DPYSL4, TMUB2, TXN2, KDM6A, ZRANB2, LRPAP1, ING4, DAB2, ZSWIM6,
MORN4, MAP1S, BABAM1, LRRFIP2, MUC12, EIF4ENIF1, DNAJA4, ABHD16A, BIN3, MCAT, ATP6V0D1, B4GALT5, RAP1B, NFASC, PRRG1, DOCK4, LY96, EMP1, PRMT5, HUWE1, USP14, CRYM, GOLGA2, NCOA3, ATP6V1B2,
RTN3, ZFPM1, SNX9, DNMBP, PPARD, VGLL3, ZNF611, ZNF622, CEP104, TEAD3, RNF126, SARAF, NBDY, ASCC1, EGFL7, SUPT5H, BCL2L13, ZSWIM8, S100A6, FAM229A, BBC3, TOLLIP, DDX23, AREG, M6PR,
CSNK1E, TNXB, DPP9, KDM5C, C11orf96, MAPKAPK2, PSEN1, ETV5, IMP4, RYBP, MTRF1L, ANKLE2, AGO2, HSPA5, TUSC2, RIMKLA, ALAS1, CCL3L1, ABCF3, OST4, GLCCI1, FOXO4, LGALS3, HPCAL1, RAP2C,
RPL32, MACO1, VAMP3, CYSRT1, BAIAP2, ALDH2, ELL, AKAP8L, NPIPB5, NINJ2, SEC14L1, RICTOR, LSG1, ITM2C, DCP1A, GNS, YWHAG, MYT1, BTG1, RHEBL1, DERL2, DUSP10, FASTKD5, RNASE3, TAF2,
MAN2B1, TM4SF19, ASH1L, ATG14, ZNF579, NUDT21, SS18L1, ZNF275, SRRM2, ATP13A3, SPAG7, MMP10, ZSCAN25, SNRNP70, ISCA1, ADPRHL1, CLDND1, STOM, MMP28, CCDC71L, TRIB1, METAP1

Decreased expression (1322):
DHRS2, BIRC5, ID1, TPM1, CENPM, DTYMK, SLC35B2, PXMP2, CDC20, RRM2, CDCA3, CCDC85B, SIVA1, STMN1, CDKN3, UBE2C, HAGHL, DUT, NPM3, IMPDH2, PCLAF, TACC3, CISD3, MELK, TROAP,
ID3, MT1E, TRAP1, LAMTOR4, TUBB, CCNB2, AURKB, SNX5, PSRC1, HDGF, APOBEC3B, ANAPC11, ANP32A, MCM3, HAPLN1, LSM2, TEDC2, FADS2, TMSB4X, RPL22L1, LAGE3, NT5C, CKB, CENPA, PLCXD1,
KRT80, CLPTM1L, TNNI3, AURKA, PIKFYVE, MARCKSL1, ANP32B, TSTD1, DMAC1, TOP2A, HNRNPD, KIF20A, ECI1, METRN, LDHA, SDF2L1, TYMS, TFDP1, KREMEN2, PTTG1, ICMT, NDUFV1, CYB5A, MAGED1, SCD,
PDXK, AKR1A1, ZNF580, PIMREG, MRPS16, MKI67, NAXE, SAC3D1, NME3, EDN2, CENPW, GALK1, AP1M2, ARHGEF39, TXNDC17, FEN1, HADH, SRMS, DCXR, ARPIN-AP3S2, NEK6, CDCA4, GINS2, TGM2, KIF2C,
JTB, NPM1, RAB34, KRT75, SPAG5, SDC1, HMGB2, NMU, PLK1, AKIP1, MCM6, TXNRD2, HYAL2, C1QTNF2, BOP1, SLC25A10, BOLA3, PARP2, LMNB1, PTMA, COX20, RBM3, PAQR4, NF2, GSDMD,
SAPCD2, MXD3, KIFC1, PDLIM1, TPX2, ERG28, PUSL1, COMTD1, DGCR6L, RNASEH2A, SREBF1, GTF3A, EIF4EBP1, PRAF2, AKR7A2, NCAPD2, TP53I3, CTXN1, PARVB, PAFAH1B3, KIF4A, CCNA2, MCRIP1, C22orf39, CDK1,
PTPN18, FES, HES6, KIF22, CXCL14, FBL, RUSC1, SH3D19, CDC25B, TSEN15, PIF1, MTHFD1, MRPL57, CDCA5, BCAT1, ZWINT, SCO2, CTSC, FUOM, TRIM28, PYCR1, RBFA, RCCD1, PHF19, DAG1,
IDH2, DNAJC9, YWHAH, ACOD1, FXYD6-FXYD2, PCLO, TCEAL2, MICOS13, ANTKMT, AIMP2, MTFP1, MRPL12, PFKL, ARL6IP1, HACL2, E2F1, GTSE1, NTHL1, JPT1, CMSS1, TIMCC, ECH1, CIRBP, TK1, TMEM250,
NAT14, MTHFD2, VKORC1, DLGAP5, CAV1, UBTF, MAGEF1, C8orf82, TMEM106C, PRPF19, EBPL, PLEKHJ1, FAM162A, POLA2, SLC29A1, RAN, LOXL4, AAAS, CDCA8, RNF187, CBX2, CMC1, HJURP, HGH1, PAICS,
LFNG, MAPK12, PYCR3, NEURL1B, AMDHD2, C11orf24, NRM, NME4, CENPF, ACKR3, WWC3, PAXX, PTGES2, POP7, LBHD1, BCL7C, DNPH1, GALE, ATRAID, YDJC, POLD2, SYTL1, LMNB2, CXXC5, OIP5,
TNNT1, ANAPC15, ACTR1B, MDP1, PDLIM2, KDELR3, SLC2A4RG, RANBP1, PLAC8, EMC9, HDDC2, ANXA8L1, SHCBP1, FAM111A, EEFSEC, ACTR10, TAGLN, BMP4, RHNO1, NSD2, MOV10, THY1, FIBP, TADA3, TOR3A,
DHRS11, ADGRD1, VPS28, GSTZ1, DCTPP1, PEX39, NCKIPSD, GPC1, CDC6, SUV39H1, NXN, CARHSP1, P3H4, ENTR1, MIF4GD, FSCN1, ASL, NIPSNAP2, TCF19, NAB2, ACSF3, OXLD1, DBI, DNMT1, CCNB1,
KRT8, UCP2, LRIG1, RPL5, CMTM3, BZW2, KNSTRN, MTG1, JMJD7-PLA2G4B, NDN, LHPP, DHRS13, BCAT2, MANEAL, CDCA7L, UNC13D, PRNP, C12orf57, ALDH3B1, TNS3, NOP56, ASS1, NME1, FOXS1, RAB27A,
VARS2, SACK1D, NEFL, ATP5MC1, ARMCX2, UQCC3, UQCC2, GPAA1, STUB1, SNRNP25, GAMT, POC1A, CDK4, SNRPG, LYPD1, GSTO2, TSPAN4, APRT, PKMYT1, THOP1, ZNF76, PBK, UXT, GTPBP3, IRAK1,
RBMX, TUBA1B, USP22, ABHD14B, PAOX, CALM1, SCRN2, LSM4, LOC102724023, HIRIP3, CFDP1, TUBA3C, ST20-MTHFS, QDPR, TRIP13, RMDN1, SDHAF3, ARF5, CRIP2, RPL36, DNAJC19, MTCH2, ILKAP, ZNF404, KIF11,
ARL2, HAX1, SLC33A2, COA4, MGMT, PRMT6, MRPS34, F2R, DEK, SOX4, SLC27A5, ANAPC5, ENOSF1, SMAD6, ASF1B, TMPO, TMA7, PGP, TTF2, NUDT8, TAX1BP3, MIOS, MID1IP1, CHAMP1, PPDPF,
SNUPN, RECQL4, CSKMT, MCMBP, TBC1D1, POLR2D, NBEAL1, GSTM4, TMEM177, CHCHD5, SLX1B, VEGFB, CSE1L, GPSM2, TMEM223, FOXM1, ABHD10, RPL12, RRAS, CALM2, UBE2T, SPSB2, LGALS1, CNN2, SEPTIN8,
BUB1B, CALM3, GNL3, RAB11FIP4, TNNT2, ST6GALNAC5, CAMKK2, CSTB, AP4M1, GALNT17, IFT38, SEPHS1, MRPS25, BRI3BP, TMEM237, JADE1, NDC80, ABHD14A-ACY1, BEX3, SPC25, RCAN2, MAB21L4, TTLL12, SRI, HEBP1,
PCK2, RFC4, SH3RF3, ATP5MC2, MRPL24, E2F2, OLFML3, EXOSC7, HNRNPA1, SLC25A1, METTL26, CHLSN, SMARCA4, VTI1B, SIGMAR1, LMCD1, SFXN2, NCAPH, BABAM2, EXOSC2, MRPL17, CDKN2C, PXYLP1, PHGDH, GLIS2,
RTN4R, SLBP, HCFC1R1, HOMER3, TUBB6, DPYSL3, PGAM4, GNAZ, DPM3, ADGRB2, ZBED11, DTD1, MRPS26, ATIC, NFIB, ZDHHC4, C1orf53, PPCS, FXN, RASGRF1, PRR11, DNPEP, LRR1, DDAH2, DMKN,
UNC119B, KCNMA1, MUSK, MT1X, CNOT11, SOAT2, HNRNPA2B1, SRRD, SKA2, PLSCR3, WDR76, SORT1, CNDP2, MFAP2, PPP1R35, CMC4, MPC1, ACOT1, NDUFS3, ZNF749, SYNGR2, REXO5, TAF9, RPL3, DDTL,
CZIB, PPA1, C19orf33, ARHGEF40, FST, CHD4, RASSF7, SCLT1, STK25, TMEM256, RPP25L, S100A2, ATP5F1A, MYBL2, PSMG4, JPT2, PSMG2, ZDHHC12, ALDH7A1, CCT6A, MCM7, STOML2, HMGB1, ACTL6A, FANCA,
CCDC28B, ELAC1, GCAT, EIF2S2, RSAD1, AIG1, COX8A, ZNF395, NUDT2, MYH10, LOX, BRCA1, APEH, CENPV, POLR3K, FJX1, SLC25A5, RFC2, SRSF7, PPP1CC, NAB1, NHP2, CCNF, ARVCF, RFXANK,
ABLIM1, HPS4, ATPAF1, NDUFAF3, LDHB, RCOR3, STARD8, PCNA, ERLIN2, ASIC1, BCS1L, CDCA2, PLGRKT, UROS, YIF1A, BOLA2B, PTRH1, FKBP3, KPNA2, HAUS4, POLR2I, BEX2, FZD2, TLCD1, STEAP3,
LZIC, C19orf73, MAPK14, PSMB8, EEF1A2, FANCI, FAM20C, P4HTM, MRPS18B, MRPL41, CDC45, G2E3, NUDT15, RAB7B, CCDC106, LSM5, ACAP1, B4GALT2, GPX1, CCDC24, CNFN, MALSU1, ACOT2, MBD5, NONO,
ROGDI, PACSIN3, CCDC34, KIF23, MRM2, B9D1, TBCD, CORT, POLE, TXNL4A, OBSL1, EMB, LYPD6, KCNJ3, HSD17B8, TMSB15B, SOAT1, PARP1, NACA, CCDC3, SHOC1, SYNGR3, DNAJC4, ESYT1, NADK,
DHCR7, MINDY4, TRIM7, RARRES2, TMEM160, HEXD, ENOPH1, CDK5RAP3, MARVELD1, NR2F6, FAAP100, SERBP1, TRAPPC1, PDCD2, RING1, DCP1B, CDC42EP3, POLR2H, NPPC, CHCHD1, PDCD5, FLOT1, PPP3CB, SSRP1, PGRMC2,
SMIM19, PPOX, PPM1G, SCAND1, UBE2E3, KNOP1, TRIOBP, SELENOH, RNASEH2B, PHF10, DNAJC25-GNG10, MRI1, SPPL2A, APEX1, PMEPA1, RTKN2, HOMER2, C19orf81, BAG1, PNPO, HMGN3, COMMD4, VDAC1, L2HGDH, RPL17-C18orf32,
TICRR, TCFL5, CYBC1, PEMT, ZNF32, POGK, ESPL1, SMIM12, CCDC51, WNT6, ADSL, TP53I11, GLI2, RAB26, TK2, RBM14-RBM4, SERTAD4, CSTF1, CENPO, GABARAP, PSPC1, PABPC4, AHNAK2, TOPBP1, MICALL1,
CHD1L, TUBG1, ADORA1, PITX1, TIPE1, ZCCHC24, ARHGEF17, XRCC3, CHEK2, NSMCE1, CD9, DNAJC5, CENPH, TMEM14B, BTF3L4, TIMM8B, TMEM14C, CAMK1, LRFN4, NAE1, SLC44A1, EPHB2, TRAIP, PPIL1, POP5,
NLE1, MMP24, KIF18B, SVIP, PCBD1, LSM7, YPEL1, RAB32, TIA1, EME1, BOK, HYLS1, TIMM10, CYCS, PNPLA4, ST6GALNAC6, HNRNPA0, DSN1, FIBCD1, LRRC14, ACOT4, NTPCR, SMYD2, RAD51, POLD1,
TUBA1A, DPH5, OSGEP, ANKRD16, MVK, EBNA1BP2, TBL2, COG8, METTL5, PKP4, STMN3, HAUS7, MCM10, RRP7A, CUTA, FBXL15, ACAA2, ATPAF2, ACSL3, PRC1, RAD51C, MEA1, MUC4, CHMP4B, IPO4,
PCBP4, LAMTOR1, SH3BGRL, COQ9, PLEKHG3, UPF3A, EHD2, LAMTOR2, IVNS1ABP, SPECC1L, DSCC1, SEPTIN6, ZNF428, NEK2, ATP5F1D, MT2A, FOLR2, DGAT1, CKAP2L, ARFRP1, PTMS, ADCK1, TCP11L1, BCKDK, ATRIP,
COA5, PPP1R14B, NDUFS2, SCMH1, SHISA9, JUND, CAMK2N2, TBC1D31, TNRC18, PPIA, MECR, RABL6, RPL10A, MZT2A, ACBD6, HNRNPC, SS18, PLCD3, GINS1, TCEAL6, UQCRQ, CCDC85C, EIF4EBP2, HSDL1, ARHGAP11A,
ATP5PO, SLC25A3, DBNL, WDR13, CPA5, RBBP8, TRA2A, RAB24, XRCC5, TMEM97, UQCRFS1, IFRD2, SSC4D, IARS2, MTLN, NREP, C1QTNF12, TIMM17B, NANOS3, NUDT14, NCBP2AS2, LRRN1, HIBADH, THAP8, CBX3,
KHK, ICE2, STRA6, ZDHHC24, EID2B, RNASEH2C, NMT2, ANXA10, DMAC2L, EFR3A, PABPC1L, MAD2L1, DTD2, C1QBP, ADGRE5, GSDME, COL1A1, KCNN4, ANKRD2, GART, SDSL, TMEM203, CEP78, PRKAG1, TUBB4B,
SMIM29, PET117, PHF20L1, UBE2D4, TMEM147, CENPS-CORT, RABEPK, C1RL, DDX19A, HDHD5, THEM4, SF3B5, ISCA2, DDX46, TMEM109, WRAP73, ALDH9A1, MRPL15, LOXL1, SLTM, TEDC1, DEPDC1B, ZNF83, KIF15, TMED3,
PNKP, NDUFS8, AXL, PRELID1, USP39, WWC1, DDX54, HRCT1, SNX17, NANOS1, NDUFB10, KCNH3, HSD11B1L, NOC4L, KXD1, HDDC3, DONSON, SLC6A9, DERA, TGM1, RHOBTB3, PXMP4, PITX2, TKFC, TPCN1,
ZCRB1, SLC7A8, TCF25, MN1, POLR2G, CKS1B, SCAF1, SPC24, FANCD2, TSPO, MPST, SFT2D3, ARL4C, PYGL, HMGN1, FAM50A, ST3GAL5, HENMT1, OGG1, FIS1, CFH, AMZ2, KRTCAP2, TEF, MCM4,
WDR41, SERPINE1, TMEM80, CDKN2D, FAM110A, SNF8, MED29, PER3, ZNF544, STAMBP, DDB2, TMEM45A, UMAD1, TAF11, ENO2, THEM6, BORCS5, PCBD2, OGDHL, KCTD15, PIANP, PDZD2, SHMT1, NLRP4, PLCB3,
GXYLT2, SRR, TOMM34, RXYLT1, ORC5, CHD6, MPND, MPLKIP, ERBIN, A1BG, FHOD1, LIMK2, AGPS, ENDOV, AMIGO2, TRIM65, FANCG, STK38, CEP192, TIMELESS, HNRNPDL, CDC16, PPP1CA, ANAPC7, CENPB,
LZTS1, NDUFB2, PALM, SNX18, SS18L2, NUCKS1, ARID1B, EEPD1, HSD17B4, SLC35B1, TIMM9, ARL3, TPI1, PEX10, GEMIN4, MCM5, ATP5IF1, GRHPR, ZNF789, NDUFB1, PLCE1, CDC25C, DAAM2, NME1-NME2, SUN2,
REX1BD, SKA1, SMARCB1, ZMIZ2, VRK2, SLC29A2, PNMA6A, RBL1, CPSF4, CENPI, AUTS2, CLIC3, DOCK2, ZBTB42, C1QL1, C21orf58, SYT12, DPEP3, C1orf122, SPCS1, TMEM134, SNRPC, IFNGR2, PODNL1, EZR,
C1orf198, PFN1, GMNN, TTL, BLOC1S1, NT5DC2, LRRC23, CEP95, PECR, DHX32, CA12, DENR, ZNF641, OCEL1, NFIA, MEPCE, MED20, SUPT20H, HMMR, KHDRBS1, SRSF9, CLEC11A, GPX8, PSPH, RAD51D,
C6orf89, DCHS2, BOD1, TXNDC11, MED22, ADNP, CCT5, ARLN, TSR3, ARHGAP24, AFG3L2, CYREN, ERBB2, STYX, PRRT3, FRMD5, SUGP2, GLRX5, MAZ, MYEOV, WDR77, TMEM14A, HOXA11, NDUFA2, GMCL1,
RPL7A, GPT2, ITGB1BP1, CCDC80, ALDH16A1, CARM1, GLIPR2, PARK7, RIPOR2, CCNI, MZT1, TMEM268, UQCRC1, LMBR1, SDC2, SEC22C, IFT52, COMMD8, COPRS, NAP1L1, SMC1A, TP73, SPATA33, REPIN1, PRELID2,
FASN, SLC9A3, HNRNPF, SPARC, BORA, SHROOM1, MGME1, COL16A1, NUDT22, UHRF1, ELAVL1, FARSB, TECPR1, CREB3L4, KANK2, DNASE1L1, ACTG1, ABR, DIS3L, IAH1, PTK7, PARD6G, MRAS, ADCY8, FBF1,
IMMT, HSH2D, TRIAP1, S100A9, ITGAE, RDM1, MRPL30, NMRK1, CEP55, PTPMT1, TMEM141, TRAF7, BIK, TARS2, FAM171A1, C1orf56, CCT7, ZNF260, NEDD4, DGCR2, ACOX3, FOXO6, KLHL22, AJUBA, DEMA1,
ATP5PF, SLC25A17, SYNPO, NDUFAF8, INTS5, P3H3, BAZ1B, SFPQ, LSM14B, SAE1, PGAM5, PLAC9, HNRNPA3, KRT7, MSL3, ANAPC16, ENO3, METRNL, RAI14, ATAD5, MXRA8, JMJD4, CSTF2T, NDUFS7, ADA,
CREB3L1, PTPRA, PPP1R11, CCDC9B, TOMM7, SUPT16H, QSER1, TSPAN31, MTHFD1L, ORAI2, FAM219B, NIN, PLP2, ARHGEF35, OGFRL1, FAXC, EXOSC6, HMGB3, EI24, PSMC3IP, CACFD1, EDIL3, GTF2F2, C9orf40, RIOX1,
TRABD, SNX7, SLC25A15, EID1, HDGFL3, FAHD2B, STEAP2, WNT11, CCND1, HNRNPH3, PDSS1, BCAP29, N4BP1, NUBP2, ARMC6, ALKBH2, SSH3, IMPA2, TRA2B, PRIMPOL, DCBLD2, TMEM37, SMIM8, GMDS, MAF,
MTHFD2L, SNRPA, MTMR2, IFNAR2, DCBLD1, PSMB9, RITA1, NCOR1, ERO1A, BCAS4, MED14, MZT2B, LRRC20, ALOX5, PKN1, RFLNB, ILF2, GNB1, ELP5, AGTRAP, MOB3B, MFF, PTGIS, AKT1, EXOSC5,
KLK6, PUS1, RCC1, CENPN, NT5M, SOX12, ZNF688, KLHL12, LARGE2, SLC25A16, RNF166, CENPU, RPS26, GMPPB, RPAIN, CCS, PSME2, ASPSCR1, NUAK1, OXCT1, FGF21, MRPL40
